KI-8751
Homo sapiens, Enrichr library LINCS L1000 Chem Pert Consensus Sigs

Set type: genes differentially expressed after treatment with a drug or compound
Resource: https://maayanlab.cloud/sigcom-lincs/#/Download

Up-regulated or higher (248):
RGCC, G0S2, STAP2, STAB1, BMP2, KLF9, CAVIN2, LAMC1, FZD6, SPRY2, S100A9, ACTA1, CXCL6, LY6D, ISG20, PRR7, DUSP5, ELK3, CHORDC1, TNFAIP3, GYG1, MAOA, MNAT1, PPP4R1, CD69,
SDC4, MYL1, ADAM9, VAMP8, DES, FCGBP, LAMB3, DUSP2, APMAP, BCHE, HOMER1, LMO2, MAGEA3, SFN, PKM, DKK1, ARSJ, LAMA3, PRNP, WIF1, CTSZ, CD14, TSPAN5, IDS, ACOT9,
PMAIP1, KRT14, ANPEP, MAGEA6, TSPAN4, ZNF586, MMP7, EPHA2, CAVIN1, ADORA2B, SLC38A1, SQOR, QPCT, MANF, SMAD3, SLC26A2, UAP1, NETO2, RPIA, PLAU, KPNA4, CYTL1, TGFA, ZNF185, PDLIM4,
CA12, LYPLA1, CLCA4, DLG5, GPRC5A, PLPP3, BID, DNM1L, WASL, KRAS, CTSH, CXCL1, SLC14A1, KRT18, PAWR, MT1H, S100P, MMP10, ENC1, DLC1, BCAR3, NNMT, TAL1, TWSG1, ITGA6,
SLPI, LDHA, SAT1, ID3, KRT5, DNAJC3, MMRN1, MRPS16, AREG, GTPBP8, EDN3, RAB14, SMPX, MYL2, PLAT, CXCL8, COL4A5, CXCL2, LIF, EIF4EBP1, CYP4B1, TNFRSF12A, TLR4, TNFRSF10B, MMP9,
ADK, ARHGAP29, FHL2, TUBA4A, ZFPM2, GLIPR1, MT1HL1, HOPX, SNAPC1, KRT13, FKBP5, CCND1, TACSTD2, SIK1, EOGT, FNDC3B, PI3, HBEGF, TJP2, NIP7, NFAT5, SMURF2, UGCG, SRPK1, EGR3,
S100A8, FZD10, ACTN1, ADIRF, MT1G, PLK2, CDS1, SRGN, MFHAS1, PUDP, PLEKHA1, PKP1, CAV1, TEX10, TFRC, CST7, KLF5, FAM107A, ODC1, CSRP1, MAFF, IDE, IER3, FABP4, NFIB,
PGAM1, TM4SF1, PDLIM5, S100A2, IGFBP2, AQP3, RBM7, CD59, CD9, INPP1, NT5E, ALDH1A3, AHR, PTX3, LAMC2, DEFA4, NUP58, BAZ1A, JAG1, NRP1, SVIL, EIF4G1, B4GALT5, CXCL3, TGFBR2,
ZBTB16, ID1, HSPH1, LAPTM4B, ITGA2, F2RL1, LCN2, SDC2, EFHD2, DSG3, EMP1, DUSP6, DNAJB9, MICAL2, TYROBP, RNASE1, CDC42EP3, RFTN1, CEACAM8, SORBS3, DLD, IL1A, DCBLD2, HRH1, MPZL2,
AGO2, CKM, CCL20, STOM, SKI, WAPL, FAS, RGS4, CTSB, ELL2, TNNI2, EREG, FOSL1, SERPINB5, KRT1, PTPN3, ANXA3, TFPI, KRT23, TACC1, REEP5, FRMD4B, CHI3L1

Down-regulated or lower (245):
AADAC, ABAT, ABHD11, ABHD4, ACAT2, ACKR3, ACO1, ACSM3, ADAM12, AEBP1, AKR1C1, AKR1C2, AKR1C3, ALDH2, ALDH4A1, ANGPTL2, ANOS1, ARGLU1, ARHGAP15, ARHGAP17, ARMCX6, ASPN, ASS1, ATP10A, ATP2A3,
ATP6V0E2, AZGP1, BEX1, BHLHE41, C5, CACNA1A, CADM1, CASP10, CASP2, CCN3, CCNB2, CCNG2, CD37, CD38, CDH17, CDK5RAP3, CDO1, CEMIP, CENPU, CHAC1, CHKB, CITED1, CLASRP, CLN3, COL11A1,
COL5A2, COL9A2, COMP, CP, CPEB1, CPS1, CRABP2, CRISPLD2, CSAD, CXCL10, CXCL12, CYP1B1, CYP2E1, DBI, DCT, DEPP1, DEPTOR, DHCR24, DHCR7, DHFR, DIP2C, DNAJA3, DOK5, DPP4, DTX4,
ECM2, EGFL6, ELN, FABP7, FADS1, FADS3, FAM117A, FDPS, FGG, FZD5, GAB2, GAS1, GOLGA8H, GOLPH3, GPATCH8, GPC3, GPRC5B, GPX4, GRAMD1B, GREM1, GSTA1, GSTA4, GYG2, HLA-DPB1, HLA-DQA1,
HMG20B, HMGCS1, HMGN3, HNMT, HOOK2, HOXD1, HPX, HSD17B4, HSPA12A, IDH1, IGFBP5, IKZF1, INPP5F, IQGAP2, IRF9, IRS2, ITGA7, KMO, LCP1, LGR4, LGR5, LRRC15, LRRC8D, LSM5, LSS,
LUM, MAGED1, MAMLD1, MAP2K5, MCM5, MCOLN1, MFAP2, MFGE8, MME, MN1, MPPED2, MST1, MTMR11, MXRA5, MYB, MYOF, NCKAP1L, NCOA2, NDNF, NEFH, NEO1, NHERF1, NID2, NQO2, NR2F1,
NR3C1, NREP, NTS, PAN2, PBX3, PCCB, PDZK1, PEG10, PER3, PEX11A, PFKL, PHIP, PHYH, PLAAT3, PLAAT4, PLSCR3, PLXNC1, PLXND1, PMEL, PNISR, PON3, PRKAR2B, PTPRZ1, PXDN, QPRT,
RARRES2, RASGRP2, RBM34, RBM47, REC8, REG1A, RELB, RET, RFC2, RHOBTB1, ROBO1, RPS17, SC5D, SCD, SCG2, SELL, SEMA5A, SERPINE2, SFRP4, SFTPA2, SH3BGRL, SH3YL1, SHTN1, SLC12A8, SLC25A1,
SLC4A4, SNAP25, SNX10, SOX11, SPINK1, SPON1, SRD5A1, ST6GALNAC2, ST6GALNAC5, SULF1, SULT1C2, SYT11, TBCA, TCEAL2, TDO2, TF, TFDP2, TFF1, THBS2, THY1, TIMP4, TIPARP, TM4SF4, TM7SF2, TMEM135,
TMEM35A, TMSB15A, TNFSF10, TOX3, TPD52L1, TRIB2, TRIM2, TSPAN8, UCHL1, UCP2, UGT2B28, UVRAG, VAT1, VCAN, VTCN1, WASHC4, WDR11, XYLT1, ZEB2, ZNF589
